Set: MARK3
Species: Homo sapiens
Database: Harmonizome dataset LINCS L1000 CMAP CRISPR Knockout Consensus Signatures
Description: MAP/microtubule affinity-regulating kinase 3. The protein encoded by this gene is activated by phosphorylation and in turn is involved in the phosphorylation of tau proteins MAP2 and MAP4. Several transcript variants encoding different isoforms have been found for this gene. [provided by RefSeq, Oct 2011] (NCBI Entrez Gene Database, 4140)
Link: https://ncbi.nlm.nih.gov/gene/4140
Set type: gene perturbation
Association: gene-gene associations by differential expression of gene A following perturbation of gene B
Measurement: gene expression by L1000 assay

Increased expression (249):
XIC, TCN1, LEF1, SLC6A14, MMP7, CX3CL1, MMP12, HOXC6, ASPN, HSPA1A, CXCL5, SERPINB4, STC1, CXCL1, CXCL9, XPO7, AEBP1, SYNE3, ITGA6, PDZK1IP1, GBP2, DDIT3, DUOX2, KRT15, S100A8,
C2CD2, S100A10, CXCL10, PXDN, ADGRE5, SERPINA1, PLS3, ZMYM2, SPR, THBS2, GLUL, APOL1, G0S2, DEPP1, LAMB3, CHI3L1, PLAU, FABP4, EHD3, CD27, KRT13, LGR5, VAMP1, CXCR4, TGM2,
IKBKE, ZW10, CXCL6, SERPINA3, POU2AF1, HYAL1, PLAT, TNC, SERPINB3, CTSE, HP, MLXIP, CREG1, RPL39L, ARHGEF6, GABRP, HLA-DQA1, LUM, CLEC11A, FERMT1, SFRP4, MSX1, TRIM29, GALNT14, IFI16,
MGP, SNX10, CCN3, RAB21, TNS1, FMO2, PHOX2B, C4BPA, MLLT11, SERPING1, SORBS2, C1RL, CYP4B1, SOCS2, TMEM164, TSPO, TAP1, CAVIN3, BPTF, SOD3, ATAD2, SERPINB5, SULF1, SMC1A, CIAO3,
LCN2, CLDN10, BHLHE41, HMGN3, DEFB4A, MAGEA3, TIMP3, S100A9, FTSJ3, PMEPA1, FHOD3, IDO1, CLTB, EXOSC4, MAGEA12, TRPV2, MIA, APOL2, LTB, PARP4, SERPINA5, PITX1, ZHX2, MFSD1, RFX5,
HSPH1, GZMB, BGN, CENPE, OBSL1, SLC27A3, PRELP, CXCL8, CHST11, RASA4, DNAJA1, C1S, P3H2, PRKCA, NAV2, PWP1, MFGE8, MAN1A1, EXT1, GZMA, POP5, M6PR, SQOR, RFC5, LCK,
HNRNPM, TRIM22, SDC2, ISL1, HSPA6, GAL, PMM2, RHCG, ELANE, KRT6A, AOC3, CXCL11, ST3GAL1, SCARB1, ZC3HAV1, YME1L1, NDC1, GAS1, ESYT1, DBH, CD9, SLC17A9, LAIR1, PRF1, PLN,
MUC4, PSCA, PSMD2, RTP4, RAPGEF5, FGA, DSG3, AIM2, ALK, CEMIP, FMOD, GRAMD1B, MCOLN1, UNG, TCL1A, GULP1, CFB, CMAS, NES, AGL, ERAP2, LSM5, CYP27B1, PHLDA1, FPGS,
SHB, CRELD2, ANGPTL4, PRPH, CRYBG1, ELP1, NPRL2, CAPN1, STS, PSMD12, SNHG14, IRAG2, MYO1B, ST6GAL1, KLF7, OSBPL3, L1CAM, GPR87, ENAH, TBL1XR1, GUCY2C, CCL5, SLC25A13, CALR, RAB31,
MAGEA1, CA12, GNLY, HMGA2, EML4, TMT1A, RUNX1, EIF5, C1R, KIF14, ANP32E, ZEB2, SAMD9, HDGFL3, YBX3, SAA4, JAK2, COPS7A, HNRNPA0, LOC730101, STAT1, WBP11, MXRA5, TCIM

Decreased expression (249):
RPS4Y1 TUBB2A PIP HOPX EIF1AY ZBTB18 DSP LGALS1 CLDN3 SLC26A3 RNASE1 SNHG32 ZIC1 LPAR1 SLC38A1 GPM6A BPHL KDM5D TMSB15A SCG5 RPS6KA5 SCGB2A2 BASP1 ST18 TUBB6
SLC25A46 ZNF91 SELENOW SLC4A4 SCGB1D2 KLF10 GPRC5B MDK CYBRD1 SPARCL1 GRIA2 PLAGL1 TIMM9 DEGS1 CA2 CHN2 RAB40B SCGB2A1 HPGD GJA1 THBS1 ENC1 HILPDA NAV3 TNNT1
GFAP GAPDH LY86 HERPUD1 SLC1A3 PTN MICAL2 KRT20 C1orf115 SLC25A4 GUCY1A1 AQP4 PRKACB NR2F1 REEP1 EVL ATP1A2 FTH1 PROM1 VEGFA FRZB MARCKS MCUR1 PITX3 ITPRID2
PTPRZ1 FRMD4B PDGFC CEBPG RAB33A H2AC8 AHR SERPINB8 FEZ1 NKX2-2 HMGCS2 RASSF2 MSMB NKX3-1 TOX3 TEX30 MARCKSL1 PDLIM1 YTHDF1 ID2 SC5D GLUD1 SI PTGDS CPVL
ANPEP DYNLT1 IER5 FAM30A COLEC12 H2AC6 SYT1 FGFR1 SAR1B QKI PIP5K1B ZNF148 CCNG1 NVL SNX11 SMARCD3 NQO1 CHN1 LARP6 ENPP1 MYBPC1 MRTFB TPSAB1 ZSCAN31 ZDHHC11
GPR37 SPINK2 TPPP3 FABP7 ABHD11 SAMSN1 DYNLRB1 TGFB1 TYRP1 TMEM14B CRIP1 ELAPOR1 EXPH5 SERHL2 ENPP4 ANXA3 SLC26A2 FERMT2 ALOX15B GPM6B NDUFB11 PXDC1 NXN CLGN CA4
GAS7 APLP2 TFF3 MLPH ATP5MJ GUCY1B1 SLC38A2 TMEM268 ARHGAP29 ADRA2A DIRAS2 PGLS PLEKHF2 EVI2A SEPHS2 NEUROD1 HSDL2 RGS10 SEMA6A MGAM FGFR3 WLS NIPSNAP2 PTPRK GPX1
NUTF2 FASTKD3 LYRM4 INSM1 AQP1 HMGCS1 SCAND1 FUT9 WSB1 TXN FAM107A PENK PAK1IP1 DAB2 GRB14 TMEM106B MPHOSPH6 SH3GL2 GSK3B UXT ATP2B1 TRIB3 LGALS2 AREG CMC2
VIM RCAN2 HTRA1 PHACTR2 BNIP3L BBX HDDC2 FLNC FAM171A1 EDNRA SCGB1A1 CYTL1 CRABP1 ATP6V1D BIRC2 CRYM GREM1 IER2 AKR1C3 JUND PLPPR1 DDX3Y SLC25A16 PLP1 BTBD3
ZNF586 ADO CPS1 APMAP PDLIM5 PTP4A3 CUTA ACE2 XBP1 SNCA CD300A UQCRQ CRYL1 GMFB PFKL BAMBI SLC25A11 HMGB3 PLA2G2A TRIM36 ZNF410 ENPP2 F3 IRF7
